Organism: Homo sapiens
Source: Harmonizome dataset Tahoe Therapeutics Tahoe 100M Perturbation Atlas
Set type: drug perturbation
Association: gene-drug perturbation associations by differential expression of gene following drug perturbation
Measurement: gene expression by RNA-seq

Increased expression (100):
- AKAP12 (A-kinase anchoring protein 12)
- VIM (vimentin)
- CD44 (CD44 molecule (IN blood group))
- ENO1 (enolase 1)
- PCBP2 (poly(rC) binding protein 2)
- TIMP1 (TIMP metallopeptidase inhibitor 1)
- SIPA1L1 (signal induced proliferation associated 1 like 1)
- LOX (lysyl oxidase)
- ITGA2 (integrin subunit alpha 2)
- LDHA (lactate dehydrogenase A)
- ABTB2 (ankyrin repeat and BTB domain containing 2)
- MAP4K4 (mitogen-activated protein kinase kinase kinase kinase 4)
- HIVEP2 (HIVEP zinc finger 2)
- BNIP3 (BCL2 interacting protein 3)
- PARP14 (poly(ADP-ribose) polymerase family member 14)
- PHLDA1 (pleckstrin homology like domain family A member 1)
- ANGPTL4 (angiopoietin like 4)
- B2M (beta-2-microglobulin)
- PLIN2 (perilipin 2)
- EEF2 (eukaryotic translation elongation factor 2)
- IFI44L (interferon induced protein 44 like)
- APLP2 (amyloid beta precursor like protein 2)
- LOC102724023 (glutamine amidotransferase class 1 domain containing 3B)
- PITPNC1 (phosphatidylinositol transfer protein cytoplasmic 1)
- HSP90AA1 (heat shock protein 90 alpha family class A member 1)
- AHNAK (AHNAK nucleoprotein)
- NTN4 (netrin 4)
- SMAD3 (SMAD family member 3)
- POTEF (POTE ankyrin domain family member F)
- MYO10 (myosin X)
- ECE1 (endothelin converting enzyme 1)
- ARHGAP5 (Rho GTPase activating protein 5)
- FTH1 (ferritin heavy chain 1)
- FAM20C (FAM20C golgi associated secretory pathway kinase)
- TGM2 (transglutaminase 2)
- PKM (pyruvate kinase M1/2)
- LRRFIP1 (LRR binding FLII interacting protein 1)
- SAMD9 (sterile alpha motif domain containing 9)
- RPS12 (ribosomal protein S12)
- VEGFA (vascular endothelial growth factor A)
- CAMK1D (calcium/calmodulin dependent protein kinase ID)
- LOXL2 (lysyl oxidase like 2)
- EIF2AK2 (eukaryotic translation initiation factor 2 alpha kinase 2)
- BIRC3 (baculoviral IAP repeat containing 3)
- PPFIBP1 (PPFIB scaffold protein 1)
- RPL4 (ribosomal protein L4)
- MCL1 (MCL1 apoptosis regulator, BCL2 family member)
- PMEPA1 (prostate transmembrane protein, androgen induced 1)
- LAMC1 (laminin subunit gamma 1)
- RFFL (ring finger and FYVE like domain containing E3 ubiquitin protein ligase)
- HIPK2 (homeodomain interacting protein kinase 2)
- ATP2B1 (ATPase plasma membrane Ca2+ transporting 1)
- OS9 (OS9 endoplasmic reticulum lectin)
- RPL3 (ribosomal protein L3)
- MYH9 (myosin heavy chain 9)
- MYC (MYC proto-oncogene, bHLH transcription factor)
- ENO2 (enolase 2)
- KSR1 (kinase suppressor of ras 1)
- AADAC (arylacetamide deacetylase)
- PALM2AKAP2 (PALM2 and AKAP2 fusion)
- STK38L (serine/threonine kinase 38 like)
- KTN1 (kinectin 1)
- IFI6 (interferon alpha inducible protein 6)
- FAM107B (family with sequence similarity 107 member B)
- TMSB4X (thymosin beta 4 X-linked)
- HNRNPA1 (heterogeneous nuclear ribonucleoprotein A1)
- ADAMTS14 (ADAM metallopeptidase with thrombospondin type 1 motif 14)
- SRRM2 (serine/arginine repetitive matrix 2)
- APP (amyloid beta precursor protein)
- SFTPA2 (surfactant protein A2)
- EXT1 (exostosin glycosyltransferase 1)
- PPP1R15A (protein phosphatase 1 regulatory subunit 15A)
- GAPDH (glyceraldehyde-3-phosphate dehydrogenase)
- HSP90AB1 (heat shock protein 90 alpha family class B member 1)
- EIF1 (eukaryotic translation initiation factor 1)
- NRP1 (neuropilin 1)
- GALNT1 (polypeptide N-acetylgalactosaminyltransferase 1)
- LHFPL2 (LHFPL tetraspan subfamily member 2)
- IRAK2 (interleukin 1 receptor associated kinase 2)
- EDIL3 (EGF like and discoidin domains 3)
- THBS1 (thrombospondin 1)
- EREG (epiregulin)
- MT2A (metallothionein 2A)
- NAV2 (neuron navigator 2)
- ARHGAP42 (Rho GTPase activating protein 42)
- EIF4G2 (eukaryotic translation initiation factor 4 gamma 2)
- DCBLD2 (discoidin, CUB and LCCL domain containing 2)
- HAS2 (hyaluronan synthase 2)
- ANTXR2 (ANTXR cell adhesion molecule 2)
- ATP2B4 (ATPase plasma membrane Ca2+ transporting 4)
- ADD3 (adducin 3)
- NHS (NHS actin remodeling regulator)
- TNIP1 (TNFAIP3 interacting protein 1)
- TFPI (tissue factor pathway inhibitor)
- ALCAM (activated leukocyte cell adhesion molecule)
- RPS3 (ribosomal protein S3)
- KYNU (kynureninase)
- CA12 (carbonic anhydrase 12)
- HSPA8 (heat shock protein family A (Hsp70) member 8)
- IL1B (interleukin 1 beta)

Decreased expression (100):
- HSPA5 (heat shock protein family A (Hsp70) member 5)
- PDE4D (phosphodiesterase 4D)
- NAMPT (nicotinamide phosphoribosyltransferase)
- SDK1 (sidekick cell adhesion molecule 1)
- CDH13 (cadherin 13)
- RBM39 (RNA binding motif protein 39)
- HSP90B1 (heat shock protein 90 beta family member 1)
- RAB1A (RAB1A, member RAS oncogene family)
- UBR5 (ubiquitin protein ligase E3 component n-recognin 5)
- RICTOR (RPTOR independent companion of MTOR complex 2)
- GPC6 (glypican 6)
- TAS2R14 (taste 2 receptor member 14)
- GOLGA4 (golgin A4)
- RABGEF1 (RAB guanine nucleotide exchange factor 1)
- KDM3A (lysine demethylase 3A)
- PRELID2 (PRELI domain containing 2)
- TRIO (trio Rho guanine nucleotide exchange factor)
- KMT2C (lysine methyltransferase 2C)
- MEF2A (myocyte enhancer factor 2A)
- DPYD (dihydropyrimidine dehydrogenase)
- AGAP1 (ArfGAP with GTPase domain, ankyrin repeat and PH domain 1)
- PSD3 (pleckstrin and Sec7 domain containing 3)
- ITPR1 (inositol 1,4,5-trisphosphate receptor type 1)
- CXCL8 (C-X-C motif chemokine ligand 8)
- SPAG9 (sperm associated antigen 9)
- OGA (O-GlcNAcase)
- DLG1 (discs large MAGUK scaffold protein 1)
- PARD3 (par-3 family cell polarity regulator)
- USP34 (ubiquitin specific peptidase 34)
- APBB2 (amyloid beta precursor protein binding family B member 2)
- RBPJ (recombination signal binding protein for immunoglobulin kappa J region)
- RBMS3 (RNA binding motif single stranded interacting protein 3)
- ZFAND3 (zinc finger AN1-type containing 3)
- IER3 (immediate early response 3)
- ELL2 (elongation factor for RNA polymerase II 2)
- FAM13A (family with sequence similarity 13 member A)
- ERO1A (endoplasmic reticulum oxidoreductase 1 alpha)
- TRPC4AP (transient receptor potential cation channel subfamily C member 4 associated protein)
- ADAMTS6 (ADAM metallopeptidase with thrombospondin type 1 motif 6)
- ESYT2 (extended synaptotagmin 2)
- UBE2E2 (ubiquitin conjugating enzyme E2 E2)
- UBA6 (ubiquitin like modifier activating enzyme 6)
- BIRC6 (baculoviral IAP repeat containing 6)
- TBC1D22A (TBC1 domain family member 22A)
- ANKRD11 (ankyrin repeat domain 11)
- MORF4L2 (mortality factor 4 like 2)
- CNOT2 (CCR4-NOT transcription complex subunit 2)
- TMEM263 (transmembrane protein 263)
- NCOA7 (nuclear receptor coactivator 7)
- PIAS2 (protein inhibitor of activated STAT 2)
- FN1 (fibronectin 1)
- MECOM (MDS1 and EVI1 complex locus)
- PARP8 (poly(ADP-ribose) polymerase family member 8)
- ZNF804A (zinc finger protein 804A)
- SBF2 (SET binding factor 2)
- MARCHF6 (membrane associated ring-CH-type finger 6)
- CDK14 (cyclin dependent kinase 14)
- PIK3C2A (phosphatidylinositol-4-phosphate 3-kinase catalytic subunit type 2 alpha)
- WSB1 (WD repeat and SOCS box containing 1)
- LCORL (ligand dependent nuclear receptor corepressor like)
- SUPT3H (SPT3 homolog, SAGA and STAGA complex component)
- GFPT1 (glutamine--fructose-6-phosphate transaminase 1)
- GNAS (GNAS complex locus)
- RAP1B (RAP1B, member of RAS oncogene family)
- JARID2 (jumonji and AT-rich interaction domain containing 2)
- HDLBP (high density lipoprotein binding protein)
- NF1 (neurofibromin 1)
- CFAP20DC (CFAP20 domain containing)
- SETD5 (SET domain containing 5)
- DDIT3 (DNA damage inducible transcript 3)
- MBD5 (methyl-CpG binding domain protein 5)
- KCNMA1 (potassium calcium-activated channel subfamily M alpha 1)
- TRPS1 (transcriptional repressor GATA binding 1)
- COG5 (component of oligomeric golgi complex 5)
- LMAN1 (lectin, mannose binding 1)
- USP3 (ubiquitin specific peptidase 3)
- KANSL1 (KAT8 regulatory NSL complex subunit 1)
- AUH (AU RNA binding methylglutaconyl-CoA hydratase)
- SUN1 (Sad1 and UNC84 domain containing 1)
- HELZ (helicase with zinc finger)
- SSBP2 (single stranded DNA binding protein 2)
- HNRNPA2B1 (heterogeneous nuclear ribonucleoprotein A2/B1)
- ARF4 (ARF GTPase 4)
- DENND4A (DENN domain containing 4A)
- JMJD1C (jumonji domain containing 1C)
- TENT5A (terminal nucleotidyltransferase 5A)
- SOS1 (SOS Ras/Rac guanine nucleotide exchange factor 1)
- MTSS1 (MTSS I-BAR domain containing 1)
- MAP4 (microtubule associated protein 4)
- FUT8 (fucosyltransferase 8)
- WDR45B (WD repeat domain 45B)
- SEC24D (SEC24 homolog D, COPII component)
- KCTD16 (potassium channel tetramerization domain containing 16)
- PDIA3 (protein disulfide isomerase family A member 3)
- ITCH (itchy E3 ubiquitin protein ligase)
- TRA2A (transformer 2 alpha homolog)
- OXSR1 (oxidative stress responsive kinase 1)
- RAB5A (RAB5A, member RAS oncogene family)
- OSMR (oncostatin M receptor)
- MON2 (MON2 regulator of endosome-to-Golgi trafficking)

Gene set: ETC-206_NCI-H1792
ETC-206 perturbation in NCI-H1792 cell line (Tahoe Therapeutics)
